# BRD-K05104363_PD-184352_MCF10A_24_h_0.04_um

Organism: Homo sapiens
Source: Harmonizome dataset LINCS L1000 CMAP Signatures of Differentially Expressed Genes for Small Molecules
Set type: small molecule perturbation
Association: gene-small molecule associations by differential expression of gene following small molecule perturbation
Measurement: gene expression by L1000 assay

Increased expression (115):
1060P11.3, CFB, FOXN3, TRIM22, ACTG2, MXRA5, MFAP5, TUSC3, ALDH1A1, TPM2, TMT1A, CXCL5, PSENEN, FBLN1, MYL9, TRD, CD8A, GM2A, CCL5, GABRP, SULF1, ISG15, GUSBP3, CNN1, EFNA1,
SPAG4, MYH11, GLUL, TSC22D3, VCAN, TMEM47, SULT1C2, MEIS1, SULT1A2, FILIP1L, NUPR1, TXNIP, CLIC3, TPM1, IFIT3, UPK1B, TAGLN, DEPTOR, LY75, SCNN1A, EIF1AY, ORAI3, SYNE2, COL1A2, SULT1A1,
TCEAL4, KRT17, HSPB8, ID2, SPINT1, NEAT1, RARRES2, TRIM16, RAB25, LITAF, DCN, ASPN, PPL, JUP, PSAP, WFDC2, OLR1, GPNMB, H2BC12, AHNAK, EFEMP1, PI3, KRT13, SERPINF1, IFIT1,
GOLGA8A, H2AC6, CD14, HOXC6, ATP2B4, RARRES1, TRIM29, PDCD4, RGS1, BST2, ESR1, ASS1, IFITM2, C1S, CAPN1, ABLIM1, CDH1, ABHD4, E2F2, KRT15, PLAAT4, VGLL1, AHNAK2, TNNC1, MAFB,
IL1RN, SYBU, IFITM1, BCL6, RSRP1, COL1A1, KRT4, C3, BID, KRT8, HIGD2A, PLN, BLVRB, MUC1, CD24

Decreased expression (48):
- PRSS3 (serine protease 3)
- RAC2 (Rac family small GTPase 2)
- HBEGF (heparin binding EGF like growth factor)
- ASPH (aspartate beta-hydroxylase)
- PLAT (plasminogen activator, tissue type)
- DUSP6 (dual specificity phosphatase 6)
- MCM5 (minichromosome maintenance complex component 5)
- SYNJ2 (synaptojanin 2)
- DUSP4 (dual specificity phosphatase 4)
- AREG (amphiregulin)
- FLRT3 (fibronectin leucine rich transmembrane protein 3)
- SOX9 (SRY-box transcription factor 9)
- PHLDA1 (pleckstrin homology like domain family A member 1)
- MGLL (monoglyceride lipase)
- GEM (GTP binding protein overexpressed in skeletal muscle)
- TEX30 (testis expressed 30)
- NT5E (5'-nucleotidase ecto)
- TMEM158 (transmembrane protein 158)
- EGR2 (early growth response 2)
- IL13RA2 (interleukin 13 receptor subunit alpha 2)
- HHEX (hematopoietically expressed homeobox)
- FST (follistatin)
- EREG (epiregulin)
- SNRPB (small nuclear ribonucleoprotein polypeptides B and B1)
- HAS2 (hyaluronan synthase 2)
- HMGA2 (high mobility group AT-hook 2)
- AZGP1 (alpha-2-glycoprotein 1, zinc-binding)
- IER3 (immediate early response 3)
- FOSL1 (FOS like 1, AP-1 transcription factor subunit)
- NOP56 (NOP56 ribonucleoprotein)
- GUCY1A1 (guanylate cyclase 1 soluble subunit alpha 1)
- ZFP36L1 (ZFP36 like 1 zinc finger CCCH-type)
- PHLDA2 (pleckstrin homology like domain family A member 2)
- SPRY2 (sprouty RTK signaling antagonist 2)
- EGR3 (early growth response 3)
- IGHM (immunoglobulin heavy constant mu)
- H1-0 (H1.0 linker histone)
- NPY (neuropeptide Y)
- CSNK1E (casein kinase 1 epsilon)
- ETV1 (ETS variant transcription factor 1)
- PTHLH (parathyroid hormone like hormone)
- EIF5 (eukaryotic translation initiation factor 5)
- CDC25A (cell division cycle 25A)
- H4C3 (H4 clustered histone 3)
- DKK1 (dickkopf Wnt signaling pathway inhibitor 1)
- BMP2 (bone morphogenetic protein 2)
- UPP1 (uridine phosphorylase 1)
- SPRY4 (sprouty RTK signaling antagonist 4)
